Gene set: GSE151782_1_v_0_aim2_mouse
Species: Mus musculus (genes given as human orthologs)
Database: Harmonizome dataset RummaGEO Gene Perturbation Signatures
Description: wt 3h strain background c57bl6 /variation stimulation anti cd3/cd28 spleen cd4+ cells vs aim2 / 6h strain background c57bl6 /variation stimulation anti cd3/cd28 spleen cd4+ cells ko (RummaGEO, )
Study: GSE151782
Link: https://rummageo.com/term-search?q=GSE151782
Set type: gene perturbation
Association: gene-gene perturbation associations by differential expression of genes across RNA-seq samples from NCBI GEO
Measurement: gene expression by RNA-seq

Increased expression (313):
IFT27 MTLN NT5M TRIM37 MMADHC PRR5 FBXL14 NWD2 SOD2 FAM174C FKBP2 TMEM33 DGLUCY AP4S1 GNAZ ARFIP1 EFNA3 SIL1 LMO1 OST4 VDAC3 MRPS35 ORMDL2 TTN PGLS
UBLCP1 HERPUD1 SANBR MRPL51 CDH13 SYNGR1 MEGF6 NLRP6 GAL3ST1 NDUFB11 SLC25A39 SEC61G TUBA8 FAM174B ATXN10 HIBCH MRPS25 USP5 AKR1A1 CUEDC1 SRL ANKRD27 FDPS PPDPF GEMIN8
DPY19L1 MAP7D2 SLC39A11 CRTAP MANF NONO PDIA4 SLAMF9 ZSCAN22 DBI ZBTB12 SVIP KEAP1 TMEM205 DCLRE1A ANKRD37 NXN BSG SEPHS2 DDT PSMB10 GGCT AGPAT1 DHDDS SYNGR2
USP46 PGD BABAM2 IFITM10 OTUD1 COMTD1 PRODH BCAP31 POLE3 CHCHD6 C12orf57 KRTCAP2 OLA1 CD3G OTUB2 GORASP1 LAMTOR4 GSTO1 CS SEC16B SOCS5 SAXO2 TXNDC5 TPST1 ARL6IP4
PKN1 GNG12 RAMAC ASDURF PARK7 SOX12 CRYL1 TBL1XR1 BID CPLX3 ORC5 COMMD10 CHCHD3 CD48 PEX6 CEACAM19 SEPHS1 GPHN CCDC50 TMEM109 RTCA FUNDC1 TMEM256 PIH1D1 BCL7C
SEC22B MCFD2 TMEM242 MMAB PHLDA3 PSPH CALR SLC25A1 ABHD17C ADRA1D GGH TECR GOLGA7 DYNLL2 AGPAT2 ERCC6L2 WDR89 SFXN1 SLC16A13 NAA38 SLC35B1 TNFRSF9 CDIN1 WDPCP POLR2G
TRAPPC4 SLC16A10 CNPY2 PGK1 B3GALT1 MED22 OSTN CDKAL1 CHRNG MTFP1 HDGF COPZ1 CPN2 SKAP2 NLGN2 PGBD1 TEN1 TMCO1 CENPB ADAM32 ORAI3 AKT1S1 FOXJ1 TALDO1 TMEM230
GSR ST6GALNAC6 AP1S1 DCTD FAR1 CISD3 RAB39B FBXL17 CNIH2 EXOC3L4 EI24 ERI3 TVP23B SLC2A9 LRR1 HSP90B1 MACROH2A1 NFIX DDOST EIF2B4 G6PC3 CPXM1 DNAJC3 WARS1 PRRC1
NDUFAF5 XTBD1 TKT GTPBP10 INO80C SDF2L1 MYCBP2 DTWD2 PRAF2 ETFB SLC33A1 GUSB MORF4L1 VDAC1 ANP32A PTGR2 GCDH ZNF488 ETFA UNC13B TASP1 RPIA BLOC1S6 CFB RPN1
MFSD1 ARHGEF4 VTI1A SND1 ACOT7 CDKL1 ACSL5 INPP5J CMC1 C16orf46 CNIH1 ETV4 GTF2A1 MRPL48 CDC25A CDCA7 SPCS2 RNF187 XBP1 FGFR1OP2 PRDX5 PDIA3 TTPA TMED3 PSENEN
SPOP CDC42SE1 LMAN1 ABCB6 PGAP2 CST7 BAG2 ANP32E IDI1 CYB5R3 UBE2L3 DTD2 KGD4 CENPX NSDHL ATP2C2 VKORC1 CLTA UTF1 ERG28 PDIA6 HRAS PEX5L CETN2 TBCCD1
FABP5 TXN HIBADH ZNF706 EMC2 GP1BA EBI3 LRRK1 NDUFC1 CIAO2A IRAK1BP1 ABHD14A SSR3 GZMB WDR83OS MFSD12 BFAR NPEPL1 WEE1 FAABTP CRELD2 ELP3 TRAPPC2L SCP2 C6orf89
TSFM CDCA7L CNNM1 PPIB TMED2 PARVG ADPRH IFT38 ALDH9A1 ELAPOR2 RBPJ SLC25A4 DTD1

Decreased expression (391):
ABCG1, ABTB1, ACIN1, ACOT9, ACTN1, ACTR1B, ACTR5, ADAM17, AKAP8L, ALKBH6, AMBRA1, AMMECR1L, AMN1, ANAPC2, ANKRD34C, ANKS3, AP1B1, AP1G2, AP3D1, AP4E1, APBB2, APLP2, APOC1, APPL2, ARHGEF10,
ARHGEF18, ARID1B, ARID3B, ARL5B, ASB15, ATG16L1, ATG2A, ATG4B, ATP9B, ATRN, ATXN2, ATXN2L, ATXN7, BAG6, BAIAP2, BMAL2, BOLL, BRAP, BRD1, BRD4, BROX, BTBD9, C12orf60, C15orf62, CAMK1D,
CAMK4, CAPN15, CARF, CASC3, CCAR1, CCNG2, CCP110, CD2, CD55, CDK13, CDK16, CELSR2, CENATAC, CENPT, CEP152, CERT1, CFAP20, CFI, CFL2, CHD2, CHD3, CILP, CLK1, CLK3, CNNM4,
CNST, COPG1, CPM, CPSF7, CREM, CXXC1, DCAF6, DCTN4, DENND2D, DIP2B, DLGAP4, DMTF1, DNM2, DOCK11, DOP1B, DUOX2, DYRK1B, EDC4, EED, ELF2, ELMO3, ENTHD1, EPB41L2, EPS15, ERBIN,
ERCC4, ESR2, ETS2, EXOC1, EZR, FAAP100, FAM149B1, FANCC, FBRSL1, FBXO11, FCHSD1, FILIP1L, FKBP15, FLII, FNBP4, FNDC9, FOS, FOSB, FOSL2, FRAT2, FSTL4, FXYD4, GALNT10, GBA2, GCH1,
GIGYF1, GLS, GMIP, GNAL, GOLGA1, GPAT3, GPS2, GRAMD2B, GRIPAP1, GTF3C2, GTPBP1, GXYLT1, HDAC6, HELZ2, IGF2R, IGHMBP2, IKBKB, IL6R, INPP4A, INPP5E, INTS1, IST1, ITPR3, IWS1, JAK3,
KANSL1L, KANSL3, KDM3A, KDM4B, KDM7A, KHDC4, KLHL6, KLHL8, KMT2B, LEMD3, LENG8, LENG9, LMBR1L, LMBRD1, LRAT, LRCH3, LRIG1, LRRFIP1, MAFF, MAN1B1, MAN2B1, MAP3K14, MAP3K9, MAP4K4, MAPK7,
MARCHF7, MARK2, MARK3, MARK4, MBTD1, MCTS2, MDGA2, MDM2, MED12, MEX3B, MGRN1, MIA3, MIDEAS, MKNK1, MLXIP, MMS19, MPP7, MSN, MUC15, MYO9B, NCAM2, NCOA1, NDST2, NEK8, NEURL4,
NFKBIZ, NFRKB, NKTR, NKX2-3, NNAT, NOTCH1, NPEPPS, NPRL3, NR1D2, NR1H2, NRBP1, NRDE2, NRIP1, NRIP3, NSG2, NUDT4, NXF1, OGT, OR51A7, OTUD3, OTUD5, OTUD7A, PAK1, PARP4, PARP8,
PATL1, PCNT, PCNX3, PCSK7, PDE4B, PDLIM5, PER1, PEX26, PHAF1, PHC1, PHF1, PHF20L1, PHRF1, PID1, PLEKHG2, PLOD1, PLPPR3, PMEPA1, POLG, POR, POU6F1, PPARD, PPFIA1, PPP1R12B, PPP1R13B,
PPP1R15A, PPP1R16B, PPP1R37, PRKAB2, PRR14, PSD, PTPDC1, PTPN23, PXN, RANBP10, RASAL3, RASGRF2, RASGRP2, RBM39, REL, REN, RETREG1, REXO1, RFXANK, RGS11, RIC8A, RICTOR, RMC1, RNASE12, RNF111,
RNF2, RNF40, RRAD, RSRC2, RTEL1, S100PBP, SACS, SBF1, SCAF1, SCRIB, SETDB1, SFSWAP, SH2D2A, SH3GL1, SH3KBP1, SHARPIN, SHC1, SIDT2, SIK2, SIN3B, SIPA1L1, SKIC2, SKIL, SLC12A7, SLC15A5,
SLC1A7, SLC22A8, SLC25A3, SLC35B3, SLC38A2, SLC41A1, SLC6A18, SLCO6A1, SLX4, SMARCC2, SMG6, SNRNP48, SNTB1, SPAG9, SRRM1, SRRM2, SRSF11, SS18, ST8SIA6, STAT6, STAU1, STIMATE, STK25, STK32B, SUGP2,
SUPT5H, SYTL2, SZT2, TAOK2, TBC1D10A, TBC1D22B, TBC1D25, TCF25, TECTA, TESC, TET2, TINF2, TJAP1, TLE4, TMEM234, TMEM63B, TMF1, TOB2, TOP3A, TOP3B, TP53BP1, TRIM39, TRIP12, TRPC5, TSC22D2,
TTC14, TTC17, TUBGCP3, TUBGCP4, TUT7, TWF1, UBR2, UBXN6, UGGT2, ULK3, UNC45A, USP19, USP28, USP38, UTRN, VPS11, VPS33B, WBP1L, WHAMM, WIPI2, WNK1, WNT2B, ZBTB21, ZC3H11A, ZC3H12A,
ZC3H3, ZFAND2B, ZFC3H1, ZFP62, ZFYVE27, ZNF142, ZNF174, ZNF263, ZNF276, ZNF318, ZNF335, ZNF384, ZNF592, ZNF597, ZSWIM6, ZSWIM8
